Organism: Homo sapiens
Source: Enrichr library LINCS L1000 Chem Pert
Set type: genes differentially expressed after treatment with a drug or compound
Resource: https://clue.io/

Up-regulated or higher (45):
SLC38A1, MYOF, RAB31, MT2A, TRIM2, PERP, TBC1D4, PALLD, SAT1, CTSB, TNS3, COLEC12, MT1E, MT1H, MYC, CLU, WLS, AMIGO2, CCN2, PCBP2, CXADR, TFPI2, CDK5RAP3, RIN2, PLAT,
GOLGA8A, MT1X, GOLGA8B, IGFBP7, BHLHE41, ST6GALNAC2, VIM, ITGB5, COL11A1, EGFR, KLF4, TXNIP, FN1, DST, GPNMB, THBS2, IL13RA1, STON1, MT1G, FOSB

Down-regulated or lower (23):
- ABCB6 (ATP binding cassette subfamily B member 6 (LAN blood group))
- AGT (angiotensinogen)
- AK1 (adenylate kinase 1)
- ALDOA (aldolase, fructose-bisphosphate A)
- CA2 (carbonic anhydrase 2)
- CALM1 (calmodulin 1)
- CPA3 (carboxypeptidase A3)
- CYP2B7P (cytochrome P450 family 2 subfamily B member 7, pseudogene)
- DHCR7 (7-dehydrocholesterol reductase)
- DLK1 (delta like non-canonical Notch ligand 1)
- EPCAM (epithelial cell adhesion molecule)
- GCLM (glutamate-cysteine ligase modifier subunit)
- GRWD1 (glutamate rich WD repeat containing 1)
- GSTA1 (glutathione S-transferase alpha 1)
- IGHM (immunoglobulin heavy constant mu)
- KIT (KIT proto-oncogene, receptor tyrosine kinase)
- LTF (lactotransferrin)
- MGAM (maltase-glucoamylase)
- PDZK1 (PDZ domain containing 1)
- PRPF4 (pre-mRNA splicing tri-snRNP complex factor PRPF4)
- SACM1L (SAC1 like phosphatidylinositide phosphatase)
- TARS1 (threonyl-tRNA synthetase 1)
- TNC (tenascin C)

Gene list: LJP009 MCF7 24H-GSK-1059615-0.12
